Organism: Homo sapiens
Source: Harmonizome dataset LINCS L1000 CMAP CRISPR Knockout Consensus Signatures
Set type: gene perturbation
Association: gene-gene associations by differential expression of gene A following perturbation of gene B
Measurement: gene expression by L1000 assay

Increased expression (250):
PRR7, CHP1, MEF2C, STK10, ASCL1, FABP7, F12, NTRK2, PBX3, CLCA1, IKBKE, NPTX2, TSPYL5, EIF5A, DEGS1, LGALS1, SNAP25, PRKDC, ANXA6, NRN1, MMP12, PUF60, TMEM255A, CEACAM5, CXCL14,
PCSK1N, PCSK1, SRPX, MGP, NUDT11, FXYD6, NCAM1, HNRNPA0, RAD23B, PRUNE2, AZIN1, PDLIM3, CHI3L2, CCNF, S100A7, PCDH9, ARHGEF9, LMNB1, PCP4, AKT3, SIRT3, SLC26A3, NDN, GTSE1, SPINK2,
RAB25, NPM3, SRC, SLC26A2, UNG, CLDN8, NVL, TAGLN3, CTSK, SVIL, RBM34, TMEM158, RAPSN, DGKZ, SOX10, AKR7A3, CDCA4, FNBP1, SLC5A6, CD8A, KRT20, LAPTM5, ADAMDEC1, IL27RA, HMGB3,
POU2AF1, GNG4, TUBB2A, PDIA3, LGALS13, SCN3A, PACSIN3, NDRG4, GTPBP8, KRT2, CRABP2, LTA4H, DHFR, LMNB2, JAM3, CALML5, PELI1, TOMM20, RRM1, NOVA1, UGT2B17, TMEM38B, IL13RA2, MOXD1, CD200,
CARTPT, GPSM2, HOPX, FASN, SATB2, SRSF7, PLK1, EPHB2, GLTP, MIA, PSRC1, RBM3, LCK, HAT1, IRX5, TPD52, CACNB2, TAF15, SCD, KIF18B, SUCLG2, HNRNPAB, RAD21, MTCH2, CALCA,
DSTN, MCM4, OLFM4, BARD1, GRAMD1C, THYN1, MAPKAPK5, ATP10B, A2M, DLGAP5, GUCA2A, S100A10, NBL1, TYRP1, RAD51, GNPTAB, NPEPL1, ALDH1A2, SCRIB, NUSAP1, PRKCB, DDX11, GTF2H4, EI24, SDHD,
RCAN1, MYBL1, ACP5, TCF7L2, UBE2S, ZSCAN18, NKX2-1, LRP4, LY6D, BCL11B, MMP7, CRABP1, GAL, LPP, TNIK, APOD, GSPT2, NLRP2, TNFRSF17, SULT1B1, PRKCA, DEFA5, FLI1, FGR, PPP1CB,
KLK10, KLK12, HOXC6, COG2, RCBTB2, NRGN, SPON1, HIRA, ABCG2, TTC19, KRT19, NSG1, HMGB1, SPARC, NSMF, PIP, CCNA2, ANKS1B, CST6, ARL6IP1, CCDC47, CEACAM7, FKTN, SCG5, PDZK1IP1,
POLE2, APLP2, CD177, CHP2, KCNN2, PTCH1, ZBTB20, FBXW2, FN1, CD83, CEP55, CSPG5, RARRES1, PKP3, CTNNB1, UCHL3, IARS2, ENC1, KIFC1, ISOC1, RFC5, ATP8A1, DGAT1, POSTN, TUBA1A,
MTERF3, NIPSNAP2, CDH1, BIRC5, KLK6, NUCKS1, PNMA8A, MCTP1, ZW10, ITM2A, CHST11, APPL1, DNAJC7, AEBP1, RPIA, MTMR11, ABR, AQP8, YWHAZ, HSPA8, CHFR, SST, FKBP10, GPA33, HACD1

Decreased expression (249):
AKR1C3, STC2, SELENOP, AKR1C1, AKR1C2, DNAJA3, MECOM, KRT18, TFPI, ANXA3, S100P, CLU, S100A9, COQ8A, ADIRF, CSTA, LOX, ABHD4, IL1R1, ADAMTS1, CFB, VEGFC, CSRP2, IDO1, SGK1,
AQP3, GATM, HSPA1A, F13A1, ACKR3, IL6, H2AC6, TACSTD2, CFI, CD55, KYNU, TMT1A, LRRC17, HK2, STC1, DHRS2, SERPING1, CHAC1, CITED2, H2BC5, GSTA1, HBD, ANPEP, CA2, ASNS,
CXCL2, TGFBI, PPP1R3C, DST, H1-2, MS4A4A, FOLR1, SULT1C2, CYP4B1, H2BC12, SELENBP1, CRISP3, GCA, CNPY3, TGFBR2, CEACAM8, FGFR3, KCNJ15, PCDH17, GJA1, GDF15, TSPAN13, HBB, TCTA, LYZ,
CLDN10, FRS2, PPM1H, MS4A3, YAP1, ATP9A, LMO2, DAB2, ZMIZ1, UGCG, SH3BP4, ANTXR1, FOSL2, MSRB1, TENT5A, ASS1, TRIM22, DIO1, COL4A5, FPR1, TPD52L1, TOM1L1, STOM, SLC19A2, SOCS1,
TGIF1, NDRG1, PTPRG, SLC38A2, MAP1A, EFEMP1, STAM, NUPR1, UGDH, F2RL1, PEG10, POLR2D, TSPAN8, BHMT2, KRT8, CDKN1A, NQO1, MAN1A1, OSBPL9, KAZN, SERPINB1, SERPINB2, PLXNB2, LEPROTL1, PLOD2,
DDIT4, MT1G, VCAM1, THBD, BTF3P11, GADD45A, BLVRB, CFH, CP, MNDA, TFRC, STXBP6, SLC2A10, MB, BAMBI, SLC25A13, NPY1R, MGAM, HSPA2, GLRX, WFDC2, VEGFA, BCAT1, BDNF, ARHGEF2,
SH3YL1, PCSK6, BANK1, INHBE, CDH2, ZNF395, TNNT1, RYBP, STATH, RHOBTB1, GCK, PIR, PIEZO2, JUP, DEFB1, SERPINB8, CEACAM6, TRH, SLC39A14, BTBD3, CA12, AQP1, STK39, NHERF1, S100A8,
APOLD1, MAN2A1, RPS27L, SLC30A1, DKK1, ST6GALNAC2, CLDN1, PHACTR2, BHMT, PDGFC, EGR1, CTSC, DDIT3, CDKN2A, DNAJB9, VLDLR, LARP6, TSPAN1, TLR2, GRB7, SEMA3A, GRAMD2B, S100A2, SLC16A4, DEPTOR,
IFT20, MFAP4, DEFA4, AMOTL2, MID1IP1, SMYD2, SLC7A8, PLPP3, C1GALT1, MYRF, FABP4, GAB2, P2RY14, NEDD9, CAV2, HMOX1, PLAU, NOX4, RGS4, ANXA4, EPHA2, WIPI1, LEPROT, SERPINA5, PCNA,
ADH5, ABCC5, YPEL5, TAX1BP1, ITGB4, KCNK1, ADGRL4, SRGN, GULP1, SLC2A1, COBLL1, ARNT2, RGL1, MNAT1, EVI2A, DYNLRB1, SIK1, FAM13A, SHC1, AREG, CYP4F3, CCL2, DYNLT1, EIF2AK3

Set: MMP23A
matrix metallopeptidase 23A (pseudogene) (NCBI Entrez Gene Database, 8511)
Link: https://ncbi.nlm.nih.gov/gene/8511
